ETS2 KD HUMAN GSE43459 CREEDSID GENE 34 UP
Homo sapiens, ChEA3 benchmark signatures

Content: genes that go up after a single transcription factor is knocked out, knocked down or overexpressed (GEO study)

Genes (321):
UFSP2, TMEM88, AEBP2, STIMATE, AAK1, ZWINT, KCTD21-AS1, PIK3R3, SLC16A9, MIR186, KIR2DS5, TTC7A, GPR183, CMAHP, NF1, AMY1A, ERO1A, DCAF12, TCAF2, PRR15L, CYP1B1, PCDHB16, TVP23C, RTL6, ARNT,
SPTSSB, SLC40A1, SFTPA2, CXCL2, TMEM65, CHMP1B, FRK, ZDHHC21, SCG5, SLC25A24, ELOVL1, CHCHD3, ERP27, KLHL24, GRHL2, LIMK1, PCDHB3, PLAGL2, IFT46, TBC1D19, TMC4, GRAMD1C, VIPR1, ACY1, ZDHHC24,
TLE4, CREBRF, MITF, EML4, OXR1, RDX, TMPRSS2, SENP2, GNA14, MUC4, SNORD116-29, SSBP2, SHB, PGBD2, AASS, SLC6A14, SNORD116-21, HSD17B6, EIF1AY, TBC1D5, TMEM184C, SNORD109A, CFL2, TMEM25, WASF3,
SEPTIN10, KLF12, NEDD9, RNF144B, NEK7, LANCL1, CFH, SGMS2, RFX5, INIP, FAF1, PCGF3, PLA2G4A, MRPS6, BUB1B, SNORD47, CDKL2, FAM151B, GLCE, NREP, SP4, CDC23, PAQR3, CCDC68, CYFIP2,
ARB2A, PDGFD, SEMA3E, MRPL10, PLEKHG1, AADAT, ARL15, WSB2, GARIN1A, SCAMP1, ATL1, SLC39A10, ZNF70, MANEA, GPR160, ITGB6, KPNA5, CLIC4, BMPR2, RUNX2, CXCL11, WSB1, NECTIN4, CRLF2, RBMS1,
ATP8A1, ZCCHC10, DENND6A, TRIM2, GOLGA7, KIFBP, TCP11L2, TNFRSF12A, CACNA1D, RAB19, HS6ST2, PDHB, IFITM1, KDELR3, ZNF221, ZBTB20, RBMS3, FMO5, RAB25, SNORD25, PLEKHS1, SFXN3, RASSF3, NR4A2, SPATA6,
KIF21A, MMP13, SFTPA1, TMPRSS4, H1-10, GABPA, NBEA, ORM1, SNORD44, CYP2B7P, THAP5, CCSER1, NSF, AKAP6, APOBEC1, GRHL3, ARHGEF38, SH3YL1, ARMC7, FCF1, TP63, GPC4, THSD7A, RSBN1, SNAP23,
GRPEL2, ZC3H6, CXCL16, PGM2L1, AQP4, MBD5, FAM117B, ANKRA2, VGLL1, RASEF, PTGS2, MEIS2, HLA-DMA, NOVA1, ALG14, PSAT1, OR2L8, THAP12, RAP1A, IRF5, TRNT1, FAT4, MUC20, MRPL40, AK4,
TSPAN12, SLC28A3, RUFY2, CAPN6, APBB3, SNORD78, SEMA4A, RFX3, RHOBTB3, HMMR, DTWD2, GPR180, NAPG, SFTPB, IL6ST, PPP1R2P1, TMEM245, MAGT1, PLOD3, SNORD79, ZSCAN5B, IL1RAP, PDK3, DHX40, SLC5A3,
SHTN1, AP1M2, MRPS31P5, FBXL20, RNF34, NAV1, HOOK1, RSF1, CP, RNF38, FAM234B, RALGAPA2, SYT1, IL6, TMEM45A, LYPLA1, ALPP, HELZ, LRIG1, QTMAN, IKZF2, CLIC2, HSPA13, APRT, IFT52,
RFX7, TBC1D13, SPATA9, CXCL10, IDO1, CEP44, SLC4A4, PELI1, DUSP1, GPR137, PTPRJ, SEPTIN14P20, PTGES, FAM20A, TFPI, ZC2HC1A, TAF9B, CXCL17, NAALADL2, DESI2, CADM2, MBNL3, CCN1, ALPG, FAM171B,
ATF6B, EHBP1, SLC34A2, TMED5, ST3GAL5, ARL1, CD2AP, MAP7D2, WDR43, MSANTD4, SLC37A3, EID1, CYP2B6, DLEU2, SEC61A2, ARL6, MARS2, CDK19, GK, PEX19, LMO3, SNORD77, ETS2, MRPL35, CCDC112,
STRADB, RNMT, RGL1, LPGAT1, FGF9, ACP2, PACSIN2, FCGR2A, PCDHB9, FAM13A, SNORA62, PAK2, ANKIB1, YPEL3, PFKFB3, LATS1, CDC50B, APPBP2, KLHL11, ING3, PCDHB14
